# CASP2

Organism: Homo sapiens
Source: Harmonizome dataset CM4AI KOLF21J CRISPRi Gene Perturbation Atlas
Set type: gene perturbation
Association: gene-gene perturbation associations by differential expression of gene A following perturbation of gene B
Measurement: gene expression by RNA-seq

caspase 2, apoptosis-related cysteine peptidase. This gene encodes a member of the cysteine-aspartic acid protease (caspase) family. Caspases mediate cellular apoptosis through the proteolytic cleavage of specific protein substrates. The encoded protein may function in stress-induced cell death pathways, cell cycle maintenance, and the suppression of tumorigenesis. Increased expression of this gene may play a role in neurodegenerative disorders including Alzheimer's disease, Huntington's disease and temporal lobe epilepsy. Alternatively spliced transcript variants encoding multiple isoforms have been observed for this gene. [provided by RefSeq, Jan 2011] (NCBI Entrez Gene Database, 835)

Increased expression (209):
LGALS4, IRAG2, TDRD6, PTGER2, SMIM17, CD53, SSTR5, IL16, CCDC83, CAMK2A, MORC1, NYX, DNAI2, SAMD15, ALOX15, CFAP97D2, HRH4, APOB, S100A14, CPHXL, ERAP2, TMEM51, GPR52, OR2B6, HEATR9,
HGD, CELA3B, GLUD2, FABP1, ANKRD22, UTS2, CELF3, OR8A1, TRIM77, MOGAT3, SOWAHB, LGR5, SETSIP, SLC44A4, AADACL4, SP9, STAP1, MS4A15, UNC45B, CYP4A11, OR2AG2, GJB5, MUC5B, PAX8, SIGLEC1,
GUF1, SP7, ALDH8A1, DNAJC5B, CCN3, PTH1R, C3AR1, CYP21A2, PNLIPRP2, VGLL2, SLC2A2, ABCC11, CCN4, DNAAF6, LY6S, SPDYE8, IRF2-DT, C1orf232, SMIM45, H3-7, ARMH2, STPG3, TNFSF8, ASB4, CBLN3,
C1orf87, PCDHA8, RAET1E, TAS2R3, SIX3, CD5, CEMP1, DNASE2B, NHLRC4, UGT2B7, PCDHGC4, MFRP, STARD6, SAMD11, VCX3A, CDSN, ARHGEF38, SPMAP1, HELT, DPRX, AQP7, PIH1D2, ERICH4, CNTF, VILL,
EREG, IL17REL, RREB1, VAX2, KRT12, ZMYND11, PRSS55, ACSM4, MAPK11, FZD1, SH2D1B, CTAGE9, LMOD3, TRIM55, CATIP, CDRT15L2, TAF7L, DEFB135, C16orf78, CTXN2, HMGCS2, WFDC9, KLF4, ARL13A, OTOP1,
SH2D4B, NT5C1B, RGS8, DBX2, PODN, GOLGA8K, PIK3R6, SLC51B, TSKS, LRRC31, CCDC166, LCP2, IFNE, TGM1, PPP1R3A, LPO, LY6G6C, KCNK3, TMEM255A, PAGE2B, GPR149, NUTM2B, MOBP, ERVV-1, CLEC18B,
LST1, LPAR5, PSME3IP1, TRIM73, LCN10, TSPAN16, CENPP, FBXL16, SLC6A11, FARP2, FOXN3, SIL1, TIMP3, IPO8, C10orf95, VAT1L, VAMP5, GSTO2, CPEB4, MMUT, PECR, RAB34, RFC5, MTRFR, AANAT,
SCARB1, CEP78, ATG13, ANKRD33B, KRABD2, HAGHL, HIBCH, APEX1, CLASP2, GSAP, BBS1, HSPA14, PPP2R5E, HYDIN, PTBP3, SHANK3, SLF1, F11, LCN2, OAS3, CHTF8, NAPEPLD, FAM185A, PAIP2B, IQGAP1,
C1orf74, VAMP2, TMEM117, TMEM267, ABCC4, MEN1, ATP6V1G2, MCM5, PCYT1B

Decreased expression (115):
- GBA1 (glucosylceramidase beta 1)
- GLIS1 (GLIS family zinc finger 1)
- SPX (spexin hormone)
- BAIAP3 (BAI1 associated protein 3)
- LOC124902694 (uncharacterized LOC124902694)
- DRD3 (dopamine receptor D3)
- GABRB1 (gamma-aminobutyric acid type A receptor subunit beta1)
- PLAC8 (placenta associated 8)
- KCNK2 (potassium two pore domain channel subfamily K member 2)
- DNAJB13 (DnaJ heat shock protein family (Hsp40) member B13)
- NIM1K (NIM1 serine/threonine protein kinase)
- PRDM16 (PR/SET domain 16)
- PIK3IP1 (phosphoinositide-3-kinase interacting protein 1)
- NPPC (natriuretic peptide C)
- IL5RA (interleukin 5 receptor subunit alpha)
- C5AR1 (complement C5a receptor 1)
- PIK3C2B (phosphatidylinositol-4-phosphate 3-kinase catalytic subunit type 2 beta)
- OXCT2 (3-oxoacid CoA-transferase 2)
- MYL3 (myosin light chain 3)
- SLCO1C1 (solute carrier organic anion transporter family member 1C1)
- LONRF2 (LON peptidase N-terminal domain and ring finger 2)
- PGAP3 (post-GPI attachment to proteins phospholipase 3)
- MSC (musculin)
- TMEM86B (transmembrane protein 86B)
- PAX6 (paired box 6)
- TCTN1 (tectonic family member 1)
- RSPH10B2 (radial spoke head 10 homolog B2)
- COLEC10 (collectin subfamily member 10)
- C1orf105 (chromosome 1 open reading frame 105)
- DBNDD2 (dysbindin domain containing 2)
- AKR7A3 (aldo-keto reductase family 7 member A3)
- CLEC20A (C-type lectin domain containing 20A)
- DRC1 (dynein regulatory complex subunit 1)
- INCA1 (inhibitor of CDK, cyclin A1 interacting protein 1)
- GALNTL5 (polypeptide N-acetylgalactosaminyltransferase like 5)
- ABTB1 (ankyrin repeat and BTB domain containing 1)
- ART4 (ADP-ribosyltransferase 4 (inactive) (Dombrock blood group))
- MUC4 (mucin 4, cell surface associated)
- KLK4 (kallikrein related peptidase 4)
- C4orf33 (chromosome 4 open reading frame 33)
- INPP5B (inositol polyphosphate-5-phosphatase B)
- SELENOP (selenoprotein P)
- H3C1 (H3 clustered histone 1)
- GSS (glutathione synthetase)
- IL18BP (interleukin 18 binding protein)
- HSPA2 (heat shock protein family A (Hsp70) member 2)
- EEF1E1 (eukaryotic translation elongation factor 1 epsilon 1)
- PLPP2 (phospholipid phosphatase 2)
- MRPL34 (mitochondrial ribosomal protein L34)
- FDX1 (ferredoxin 1)
- BRD3 (bromodomain containing 3)
- ZNF469 (zinc finger protein 469)
- SLC9C1 (solute carrier family 9 member C1)
- ANKRD16 (ankyrin repeat domain 16)
- NYNRIN (NYN domain and retroviral integrase containing)
- EP400 (E1A binding protein p400)
- DAPK2 (death associated protein kinase 2)
- ARHGEF2 (Rho/Rac guanine nucleotide exchange factor 2)
- ZNF593 (zinc finger protein 593)
- PPP2R1A (protein phosphatase 2 scaffold subunit Aalpha)
- MYCT1 (MYC target 1)
- KCNRG (potassium channel regulator)
- TLR2 (toll like receptor 2)
- EVI5L (ecotropic viral integration site 5 like)
- SIT1 (signaling threshold regulating transmembrane adaptor 1)
- NR1I2 (nuclear receptor subfamily 1 group I member 2)
- EMC1 (ER membrane protein complex subunit 1)
- FAM177A1 (family with sequence similarity 177 member A1)
- SCFD2 (sec1 family domain containing 2)
- C6orf132 (chromosome 6 open reading frame 132)
- ERAP1 (endoplasmic reticulum aminopeptidase 1)
- TBC1D17 (TBC1 domain family member 17)
- TESK1 (testis associated actin remodelling kinase 1)
- PEX12 (peroxisomal biogenesis factor 12)
- GPHA2 (glycoprotein hormone subunit alpha 2)
- KCNE5 (potassium voltage-gated channel subfamily E regulatory subunit 5)
- LDAH (lipid droplet associated hydrolase)
- NALCN (sodium leak channel, non-selective)
- KCND1 (potassium voltage-gated channel subfamily D member 1)
- FAM86B1 (family with sequence similarity 86 member B1 (gene/pseudogene))
- SLC13A5 (solute carrier family 13 member 5)
- ZC3H11C (zinc finger CCCH-type containing 11C)
- ZBTB12 (zinc finger and BTB domain containing 12)
- SLC10A4 (solute carrier family 10 member 4)
- KLK8 (kallikrein related peptidase 8)
- REXO5 (RNA exonuclease 5)
- ZNF502 (zinc finger protein 502)
- SEZ6L2 (seizure related 6 homolog like 2)
- INSL6 (insulin like 6)
- TRIM54 (tripartite motif containing 54)
- GALNT7 (polypeptide N-acetylgalactosaminyltransferase 7)
- PALD1 (phosphatase domain containing paladin 1)
- NUDT12 (nudix hydrolase 12)
- FBXO41 (F-box protein 41)
- PTGR2 (prostaglandin reductase 2)
- XPO4 (exportin 4)
- CCNB1IP1 (cyclin B1 interacting protein 1)
- CHST8 (carbohydrate sulfotransferase 8)
- TOMM6 (translocase of outer mitochondrial membrane 6)
- SLC24A4 (solute carrier family 24 member 4)
- SULT1C4 (sulfotransferase family 1C member 4)
- SIPA1 (signal-induced proliferation-associated 1)
- ACSL6 (acyl-CoA synthetase long chain family member 6)
- SLC26A3 (solute carrier family 26 member 3)
- RASSF9 (Ras association domain family member 9)
- DCPS (decapping enzyme, scavenger)
- NDUFAF2 (NADH:ubiquinone oxidoreductase complex assembly factor 2)
- SEC11A (SEC11 homolog A, signal peptidase complex subunit)
- SORBS3 (sorbin and SH3 domain containing 3)
- CD70 (CD70 molecule)
- ZNF446 (zinc finger protein 446)
- DHCR24 (24-dehydrocholesterol reductase)
- ALDH7A1 (aldehyde dehydrogenase 7 family member A1)
- DNAH3 (dynein axonemal heavy chain 3)
- FADD (Fas associated via death domain)
